Organism: Homo sapiens
Source: Enrichr library MCF7 Perturbations from GEO
Set type: genes differentially expressed in MCF7 cells after a perturbation
Resource: http://www.ncbi.nlm.nih.gov/geo/

Up-regulated or higher (464):
ABRACL, ACTL6A, ACTR3, ADIPOR1, ADNP, AIDA, AKR1C2, ALG8, AMZ2, ANP32A, ANXA7, AP1S1, AP2M1, AP3S1, APEX1, ARF5, ARL4A, ARL8B, ARMCX1, ARMCX6, ARPC1B, ARPC2, ARPP19, ASS1, ATP1B1,
ATP5F1B, ATP5MC3, ATP5ME, ATP5PF, ATP6AP1, ATP6V0D1, ATP6V1A, ATRAID, ATXN7L3B, B3GALNT1, BAG3, BAMBI, BCAS3, BEX3, BOD1, BRK1, BTBD6, BTG1, BZW1, C12orf57, C12orf75, C1QBP, CAPNS1, CAPZA1, CAPZA2,
CAPZB, CBX1, CBX3, CBX4, CCNB1IP1, CCNC, CCND1, CCNG1, CCNI, CCT3, CD164, CD24, CD81, CDIPT, CDK2AP1, CDKN1B, CEBPB, CERS2, CHCHD1, CHCHD2, CHCHD3, CHMP2B, CIAO2A, CKS1B, CLDN3,
CLIC1, CLIC3, CMC1, CNBP, CNIH1, COX5B, COX7A2L, COX8A, CRYZ, CSNK2B, CTSL, CYC1, DBI, DCPH1, DCTPP1, DCXR, DDB1, DDIT4, DDOST, DECR1, DEPDC1B, DHX40, DIABLO, DKK1, DLD,
DNAJA1, DPM1, DYNLL1, EEF1A2, EEF2, EEIG2, EIF1AX, EIF1B, EIF3I, EIF4A3, EIF4G2, ELOC, ENOPH1, EPCAM, ERH, ERP29, ETFA, F8A1, FADS1, FAM220A, FBL, FBP1, FTH1P5, FTL, FUCA2,
FZD6, GABARAP, GABARAPL2, GAS5, GDE1, GDI2, GET1, GGH, GHITM, GID8, GINS1, GLO1, GNAI3, GNB2, GNG10, GOLPH3, GPX4, GREB1, GSKIP, GSTM3, GTF2IP1, GTF3C6, GTPBP4, H2AC19, H2AC6,
H2BC12, HADHB, HDGFL3, HIGD2A, HIKESHI, HLA-A, HLA-C, HMCN1, HMGB3, HMGN3, HNRNPC, HNRNPK, HNRNPR, HNRNPUL1, HSD17B10, HSPA1A, HSPA8, ID1, ID2, ID3, IER2, IER3, IFITM2, IFITM3, IRX3,
ISCU, ISG15, ISOC1, ITGAE, JTB, JUND, KCTD3, KDELR2, KIAA1191, KPNA2, KPNB1, KRT10, LAMTOR1, LAMTOR5, LAPTM4B, LDHA, LGALS1, LMNB1, LOC100506847, LOC728825, LSM5, LSM7, LYPLA1, MAD2L1, MAGED1,
MAL2, MAPK6, MCM3, MDH2, MDK, MEST, MICU2, MIF, MMADHC, MOB1A, MORF4, MORF4L1, MREG, MRGBP, MRPL10, MRPL22, MRPL36, MRPL49, MRPL53, MRPL9, MRPS24, MRPS28, MT-CO3, MT-ND6, MTCH1,
MTCH2, MTHFD2, MTPN, MZT2A, MZT2B, NAA38, NAA50, NACA4P, NAP1L1, NAXE, NCOA3, NDUFA1, NDUFA12, NDUFA3, NDUFA6, NDUFA8, NDUFB1, NDUFB11, NDUFB4, NDUFB9, NDUFC1, NDUFS3, NECAB1, NEDD8, NELFCD,
NET1, NHERF1, NIPSNAP2, NMD3, NME1-NME2, NME4, NOL11, NPTN, NPY1R, NR2F2, NRAS, NTAQ1, NUCLEOLIN, OAZ1, ODC1, ORC6, OSTC, PAPSS1, PARD6B, PARK7, PARP1, PCBP1, PCMT1, PCNA, PCNP,
PDIA6, PEDS1, PFDN4, PFN1, PFN2, PGAM1, PGRMC1, PHB1, PHB2, PHLDA2, PIAS3, PKIB, PLEKHF2, PLK2, PLOD3, PNRC1, POLE3, POLR2J, PPA1, PPP1CA, PPP1CC, PRDX1, PRDX5, PRDX6, PRMT6,
PRR13, PSMA1, PSMA4, PSMA6, PSMB3, PSMB5, PSMB6, PSMC4, PSMD10, PSMD8, PTMAP5, PTP4A1, PTTG1IP, PUF60, QPRT, RAB25, RAB6C, RAD21, RAN, RAP1B, RAP2C, RBBP7, RBX1, RHOA, RHOC,
RNASEK, RNF11, RNF114, RNPEP, RNPS1, RPA3, RPL19, RPL22, RPL27, RPL36, RPL36AL, RPL4, RPN1, RPN2, RPS13, RPS14P3, RPS8, RPS9, RRAGA, RTN4, RXRA, S100A11, SCD, SCOC, SCP2,
SCRN1, SEC23A, SEC23B, SEC61B, SELENOF, SEMA4C, SEPHS2, SERINC1, SERPINH1, SETP4, SLC25A3, SLC25A43, SLC25A6, SLC35A1, SLC7A5, SMG1P5, SMG8, SMIM26, SMNDC1, SNHG32, SNHG6, SNHG8, SNRPA1, SNRPB, SNRPB2,
SNRPC, SNX3, SNX6, SOD1, SPCS1, SPPL2A, SPTSSA, SPTSSB, SRP19, SRSF1, SRSF11, SRSF2, SRSF9, SSR1, SSR2, SSR4, STARD7, STIP1, STRAP, SUCLA2, SULF2, SUMO2, SUPT4H1, SYPL1, TAF7,
TAGLN2, TATDN1, TAX1BP3, TBCB, TCEAL1, TCERG1, TDP2, THOC3, THOC7, TIMCC, TM2D3, TM9SF2, TMA7, TMBIM6, TMED10, TMED2, TMEM123, TMEM135, TMEM14B, TMEM14C, TMEM167A, TMEM258, TMEM64, TMEM9, TMX1,
TOMM6, TOMM7, TOP2B, TPD52, TPI1, TRMT112, TSEN34, TSPYL4, TST, UBA2, UBE2A, UBE2E3, UBE2M, UBE2V1, UBP1, UNC50, UNG, UQCR10, UQCR11, UQCRC1, UQCRC2, UQCRFS1, USP32, USP32P2, VAMP7,
VDAC2, VKORC1, VPS25, WDR82, WDR83OS, XPOT, XRCC6, YME1L1, YWHAQ, YWHAZ, ZFAS1, ZNF217, ZNG1A, ZWINT

Down-regulated or lower (136):
ACTB, ACTG1, AGR2, AGR3, ANKRD36B, ATP6V0E1, BOLA2, CALM2, CDK1, CEBPZ, CEP15, CKS2, CLTC, COX6C, COX7A2, DCAF6, DSP, EEF1A1, EEF1A1P9, EIF4A1, FAU, FXYD3, GAPDH, GPRC5A, H2AZ1,
H3-3B, H3P6, H4C3, HMGB1, HMGN2, HNRNPA1P10, HNRNPA3, HSP90AA1, HSP90B1, HSPA5, HSPD1, HUWE1, KARS1, KIF20A, KRT18, LAMTOR4, LGALS3, LPCAT1, MALAT1, MIR21, MRFAP1, MT-ATP6, MT-CO1, MT-CO2, MT-ND2,
MT-ND3, MT-ND4, MT1HL1, MT2A, MYL12B, MYL6, MYO5C, NACA, NBPF10, NDUFAB1, NDUFS5, NME1, NPM1, NSA2, PABPC1, PABPC3, PAPSS2, PSMD6, PTMA, RAB31, RACK1, RPL12, RPL13, RPL13AP6, RPL21,
RPL23A, RPL24, RPL26, RPL30, RPL32, RPL34, RPL35, RPL36A, RPL37A, RPL39, RPL41, RPL9, RPLP0, RPLP1, RPS12, RPS15, RPS15A, RPS16, RPS17, RPS18, RPS19, RPS2, RPS20, RPS21, RPS23,
RPS24, RPS25, RPS27, RPS29, RPS3A, RPS4X, RPS5, RPS6, RPS7, RPSA, RRM2, S100A10, S100P, SEM1, SERPINA3, SLC25A5, SLIRP, SRP9, STRA13, SYTL2, TALDO1, TFF1, TMSB10, TMSB4X, TOB1,
TPT1, TSPAN13, TUBA1A, TUBA1B, TUBA1C, TXNIP, UBA52, UBC, UBE4A, UBL5, WAC-AS1

Set: transfection with siRNA targeting metastasis suppressor NME1 GSE53668 mcf7:241
Study: GSE53668
